# Mll-Fusion-Driven Requires Setd2 Safeguard GSE110521 1

Organism: Mus musculus
Source: Enrichr library RNAseq Automatic GEO Signatures Mouse
Set type: genes differentially expressed between conditions of a GEO RNA-seq study

Up-regulated or higher (250):
Phkb, Ccdc91, Pear1, Flot2, Bmyc, Akap13, Vat1, Hcfc1, Foxp1, Naa60, Gnpat, Amotl2, Poglut2, Tcn2, Rapgef3, Gstt3, Csf3r, Tsr1, Prrg4, Gm1604a, Pabpc1, Pgap6, Brpf3, Trio, H6pd,
Slc6a9, Plpp5, Pkp4, Mgam, Gtf2ird1, Dcbld1, Inka2, Nanos1, P3h1, Atf5, Setd2, Nat8l, Mboat1, Zmat3, Agrn, Atp8b4, Clock, Etv4, Smarca2, Ptpru, Phf2, Chsy1, Ccdc154, Homer3, Sort1,
Kit, Slc35b4, Arsb, Dna2, Sh2b1, Cpt1a, Enpp4, Ampd2, Lrrc59, Cth, Gstm2, Mgl2, Raet1e, Zbtb16, Serpine2, Enc1, Rin3, Rnase10, Llgl2, Erp27, Adgrg3, Rassf8, Adap1, Zfp609, Bcat1,
Tal1, Synrg, Tbc1d4, Zdhhc2, Tbxas1, Chdh, Tjp2, Rps6ka2, Cep170b, Dnajb14, Neto2, Arl15, GM20388, Prrc1, Sec24d, Ccdc149, Dctn1, Psrc1, Atxn2l, Nrip1, Bscl2, Arhgap31, A630001G21Rik, Ptgr1, Irak1,
Pde10a, Arid2, Flna, Etl4, Man2b2, Pax6, Clec18a, Dgkg, Scnn1a, Clic4, Stt3b, Lmtk2, Adcy2, Gpx1, Ncoa4, Ripor1, Tnfrsf21, Mtcl2, Nt5dc2, Ctns, Tmem131l, Jak3, Sec16b, Arhgef28, Creb3l2,
Hao1, Mlec, Mcf2l, Cars2, Ctif, Rhno1, Slc25a37, Fam174b, Rnf38, Dtx3, Ass1, Ak1, Unc79, Def6, Txndc11, Wfdc21, Hexb, Tnrc6c, Cog4, Scmh1, Epha7, Etv6, Hoxa9, Rufy3, Tmem65,
Cldn15, Rap1gds1, Plvap, Dip2b, Zc3h7b, Aatk, Chil3, Dusp18, Bcl9l, Numa1, Sned1, Sipa1l1, Llgl1, B4galt6, Scarb2, Dennd4b, Nebl, Sipa1l3, Kdelr3, Fam217b, Ncam1, Hp1bp3, Dnajc5, Afap1, Dipk1b,
Sox13, Tmc7, Zbed3, Foxn3, Arhgap23, Smg5, Spata13, Abcb10, Vkorc1l1, Dnmt3b, Runx2, Rreb1, Cebpd, Rab44, Rnf225, Sack1h, Osbpl7, Rftn1, Ces1d, Nedd4, Ticam2, Spsb4, Traf4, Gsr, Inpp4b,
Prpf8, Lrp5, Plin2, Pitpnm2, Pck2, Mmp28, Dbndd2, Lrrc20, Nxn, Acot11, Ube3b, Cdk6, Hdc, Sec31a, B3gnt3, Mreg, Lgals3bp, Dym, Selenoh, Slc35h1, Bahcc1, Zbtb34, Natd1, Casz1, Gm45234,
Wdfy3, Klrg2, Ski, Lix1l, Aff1, Kansl1l, Tmem248, Kremen1, Ntng2, Ppip5k1, Far2, Atg12, Nrgn, Peli2, Mst1, Sestd1, Papss2, Pdlim4, Abhd4, Sgsm2, Slc24a5, Pbxip1, Agtrap, Med22, Mast2

Down-regulated or lower (250):
1700025G04Rik, 4930523C07Rik, Aacs, AB124611, Abtb1, Acaca, Acot9, Acsl3, Actr3, Adam8, Aff3, Ahnak, Anxa6, Apobec1, Arl3, Arl6ip4, Arl6ip5, Arpc5, Asah1, Asph, Atf6, Atp1b1, Atp6v1g1, Bid, Btla,
C1galt1c1, Calm2, Camk1d, Casp3, Ccdc181, Ccl4, Ccnd1, Ccnd2, Ccr1, Ccr2, Cd14, Cd244a, Cd300lb, Cd52, Cd53, Cd84, Cd9, Clec4d, Clec7a, Cnih4, Ctsa, Ctsc, Cttnbp2nl, Cxcr4, Cyp4f18,
Cyp51, Cyria, D030056L22Rik, Dab2, Dbi, Dbt, Dcaf6, Degs1, Derl3, Hrh2, Dnhd1, Dse, Dusp22, Eef1b2, Eif3m, Elovl6, Emp1, Ezh1, F13a1, Fads1, Fads2, Fcgr2b, Fcgr3, Fdft1, Fdps,
Fhit, Flvcr1, Frg1, Fyb1, Gad1-ps, Glul, Gm42791, Gm6136, Gm7536, Gng2, Golm1, Gpr34, Gsap, Gvin3, H3f3a, Haao, Hars1, Hlx, Hmgcr, Hmgcs1, Hopx, Hpgd, Hpse, Hsd17b7, Idh1,
Idi1, Ifi203, Ifi30, Ifnar1, Ift57, Il10ra, Il12a, Insig1, Irf5, Itga1, Itgb7, Itih5, Itpr3, Elk3, Kcnn4, Klrk1, Ldlr, Lgmn, Lipa, Litaf, Lpcat3, Lratd2, Lrp1, Lrp12, Lrrc25,
Lrrfip1, Lsp1, Lss, Ly9, Macir, Magoh, Maml3, Hgf, Mid1ip1, Mmp8, Mndal, Mrpl33, Mrpl41, Msmo1, Mtfr1, Mvd, Nampt, Nap1l1, Ndrg1, Niban2, Nrg1, Nsa2, Nsdhl, Nuf2, Oas3,
Olfm1, Olr1, Oxsr1, P2ry14, Pcna, Pcyox1l, Pea15a, Pelo, Pex19, Pfdn5, Pfdn6, Pik3c3, Plau, Plek, Pola1, Prdx1, Prkch, Prrc2c, Prss16, Psma6, Psma7, Psmd14, Psme1, Psme2, Ptprc,
Pvr, Pycr1, Rars1, Rbm47, Rgs1, Rin2, Rmdn3, Rnf144b, Rpl10a-ps1, Rpl14-ps1, Rpl35rt, Rpl36a-ps2, Rplp2, Rps23, Rps23-ps1, Rps24, Rubcnl, Runx1, S100a10, S100a4, S100a6, Sat1, Sc5d, Scamp1, Sde2,
Sec11c, Selenop, Sell, Septin10, Serinc3, Serpinb10, Sesn1, Sfmbt2, Sft2d2, Spp1, Skp2, Slc11a1, Slc20a1, Slc24a3, Slc29a3, Slc30a1, Slc31a1, Slc37a3, Lat2, Slpi, Snrpd1, Snrpd3, Socs6, Xdh, Sqle,
Stard4, Stip1, Stk17b, Thbs1, Tlr1, Tmem154, Tmem229b, Tmem71, Tnfsf8, Tnni2, Tns3, Tpd52, Tpm4, Tpt1, Traf3ip3, Tsc22d1, Txnip, Txnl4a, Ubxn1, Utp14b, Vamp4, Wtap, Zbed6, Zfp516, Znhit3

Study: GSE110521
